# DDIT3 KO MOUSE GSE2082 CREEDSID GENE 1388 DOWN

Organism: Mus musculus (genes given as human orthologs)
Source: ChEA3 benchmark signatures
Content: genes that go down after a single transcription factor is knocked out, knocked down or overexpressed (GEO study)

Genes (260):
AARS1, ABCF1, ACO2, ACTA1, ADH5, AHCY, AIFM1, AIMP1, AMD1P2, ANAPC5, ANP32B, ARHGDIB, ARL6IP1, ARL6IP5, ATF5, ATP5IF1, ATP5PO, BCAT1, BPGM, BSG, BTF3, BUD31, BZW2, CAP1, CCNB2,
CCND2, CCT3, CCT7, CD99, CDC20, CDK4, CDR2L, CHCHD10, CKS1B, CLTA, CNBP, COG6, COL6A1, COL6A2, COL6A3, COLGALT1, COPS6, COX7C, CRABP1, CSF1, CXCL1, CXCL5, CYB5R1, DDIT3, DDX21,
DNAJC10, DNAJC8, DNTTIP2, DSCAML1, DSTN, DYNLRB1, EEF1D, EIF2S1, EIF3G, EIF3L, EIF4A3, EIF5, EIF6, EMG1, EMP2, ERH, ERO1A, ETF1, ETS2, FBL, FGF7, FKBP11, FTH1, GADD45A, GAPDH,
GART, GHITM, GLCE, GNPNAT1, GSTO1, GSTP1, GTPBP2, H2AC6, H2AX, HIGD2A, HINT1, HMGN1, HMOX1, HSP90AA1, HSPA8, HSPA9, HSPE1, HSPH1, HTRA1, IER3, IFRD2, IMP3, IMPDH2, JAGN1, JTB,
LAPTM4A, LCLAT1, LDHA, LGALS3, LONP1, LSM14A, LSM7, MDH2, MMP12, MMP13, MMP3, MRPL18, MRPL24, MT2A, MTHFS, MTM1, MYC, NAP1L1, NDRG1, NDUFB5, NHP2, NOMO1, NOP10, NOP16, NOP56,
NPM1, NSA2, NUCLEOLIN, NUTF2, OAT, PABPC1, PARK7, PARL, PCBP2, PDIA4, PDIA6, PGAM1, PHB2, PIGQ, PLAC8, PLIN2, PNO1, POLR2F, POLR2G, POMP, PPA1, PPIA, PPID, PPP1CC, PPP1R14B,
PPP1R15A, PPTC7, PRDX1, PRMT1, PRNP, PROCR, PSAT1, PSMA4, PSMA5, PSMA7, PSMB3, PSMC2, PSMD7, PTX3, RACK1, RAN, RCC2, RCL1, RGS16, RPL13, RPL13A, RPL18, RPL19, RPL21, RPL22L1,
RPL23A, RPL27A, RPL28, RPL34, RPL37, RPL41, RPL6, RPL7, RPL7A, RPL8, RPLP1, RPS10, RPS19, RPS23, RPS26, RPS27A, RPS28, RPS5, RPS6, RPS7, RSL1D1, S100A4, SAA3P, SARAF, SARS1,
SCPEP1, SEC61A1, SEC61B, SEL1L, SELENOS, SF3B6, SFT2D1, SLC25A39, SNRPD2, SNU13, SOD3, SQSTM1, SRM, SRPRA, SRSF2, SSR3, STAM, STBD1, STOML2, SUMO3, TARS1, TBC1D15, TCEA1, TGIF1, THBS2,
TIMM23, TKT, TMED9, TMEM160, TMEM230, TMEM45A, TMEM97, TNPO1, TOMM5, TOMM70, TPI1, TRIB3, TSPAN31, TSPAN4, TWIST2, TXN2, TXNRD1, U2AF1, UBA2, UBC, UBE2S, UCK2, UGT1A10, UQCR10, UQCRH,
UQCRQ, VCAM1, VCP, WARS1, WDR77, WFS1, XPOT, YBX1, YBX3, ZNRD2
